LJP006 BT20 3H-radicicol-10
Homo sapiens, Enrichr library LINCS L1000 Chem Pert

Set type: genes differentially expressed after treatment with a drug or compound
Resource: https://clue.io/

Up-regulated or higher (45):
ARC, ASNS, ATF4, BAG3, CHAC1, CREM, CXCL8, DDIT3, DDIT4, DNAJA1, DNAJB1, DNAJB4, DUSP2, DUSP5, EGR1, EGR3, FAM53C, FKBP11, GALNT12, HMOX1, HSPA13, HSPA1A, HSPA6, HSPH1, IER2,
IER5, IGHM, JMJD6, KLF4, MCL1, NAMPT, NR4A1, NR4A2, NR4A3, PHLDA1, PMAIP1, PPP1R15A, PSAT1, S100P, SERPINH1, SLC38A2, TRIB3, XBP1, XPO7, ZFP36

Down-regulated or lower (21):
- TACSTD2 (tumor associated calcium signal transducer 2)
- NFKBIA (NFKB inhibitor alpha)
- COL1A1 (collagen type I alpha 1 chain)
- ADRB2 (adrenoceptor beta 2)
- LAMP3 (lysosome associated membrane protein 3)
- AHNAK2 (AHNAK nucleoprotein 2)
- PEG3 (paternally expressed 3)
- POLR2I (RNA polymerase II subunit I)
- IGFBP3 (insulin like growth factor binding protein 3)
- SULF1 (sulfatase 1)
- TIMP1 (TIMP metallopeptidase inhibitor 1)
- CRIP1 (cysteine rich protein 1)
- FN1 (fibronectin 1)
- AZGP1 (alpha-2-glycoprotein 1, zinc-binding)
- FBN2 (fibrillin 2)
- VIM (vimentin)
- COL3A1 (collagen type III alpha 1 chain)
- POSTN (periostin)
- COL1A2 (collagen type I alpha 2 chain)
- SLC4A4 (solute carrier family 4 member 4)
- SFTPB (surfactant protein B)
